# CPC014 VCAP 6H-s1104-10.0

Organism: Homo sapiens
Source: Enrichr library LINCS L1000 Chem Pert
Set type: genes differentially expressed after treatment with a drug or compound
Resource: https://clue.io/

Up-regulated or higher (85):
MELK H3C11 ADRB2 SOX11 GAPDH UBE2L6 PSORS1C2 CDHR1 ARID5A PHGDH LOXL1 ATXN2L HSPH1 CCNC PCNX4 DICER1 CHML DUSP10 RRP8 NOP14-AS1 HCG4B CAPRIN1 SYNGR3 CBLL1 MPC2
CDV3 RPL18 JUN PKLR POLG2 RPL39L BAHD1 GRID2 HNRNPH2 KRT12 STX1A COL8A2 NREP C14orf93 TFDP1 IL17RC ITGA2 RBM15B RITA1 SMYD3 KLF3-AS1 APOE AMACR EML3 ZNF586
ATP2B2 PPARG ALDOB CRISP3 ADD3 CCL18 RETREG2 CHAF1B GTF2E2 ATG4B UBE3B PPP1R14B ASRGL1 CNTN1 ADGRB1 HSP90B1 ARHGAP12 CD80 ATP2C2 CNGB3 TMEM258 ELAVL4 HFE DVL1 COL11A2
FNBP1 ERLIN1 OLFML2B C2CD5 AMOT CENPC STIMATE PTK2B C1QA BSPRY

Down-regulated or lower (26):
- ACSBG1 (acyl-CoA synthetase bubblegum family member 1)
- AKTIP (AKT interacting protein)
- ALOX5AP (arachidonate 5-lipoxygenase activating protein)
- ANKHD1 (ankyrin repeat and KH domain containing 1)
- APIP (APAF1 interacting protein)
- ARHGAP32 (Rho GTPase activating protein 32)
- BAZ2A (bromodomain adjacent to zinc finger domain 2A)
- CAD (carbamoyl-phosphate synthetase 2, aspartate transcarbamylase, and dihydroorotase)
- CHN2 (chimerin 2)
- CLEC7A (C-type lectin domain containing 7A)
- COX7C (cytochrome c oxidase subunit 7C)
- CPA2 (carboxypeptidase A2)
- DYRK1B (dual specificity tyrosine phosphorylation regulated kinase 1B)
- EED (embryonic ectoderm development)
- EIF5A (eukaryotic translation initiation factor 5A)
- IDH3G (isocitrate dehydrogenase (NAD(+)) 3 non-catalytic subunit gamma)
- IL16 (interleukin 16)
- NRXN2 (neurexin 2)
- PPP6R1 (protein phosphatase 6 regulatory subunit 1)
- SCRN1 (secernin 1)
- SLF2 (SMC5/6 complex localization factor 2)
- TP53BP1 (tumor protein p53 binding protein 1)
- ZNF787 (zinc finger protein 787)
- ZNHIT3 (zinc finger HIT-type containing 3)
- ZWILCH (zwilch kinetochore protein)
- ZWINT (ZW10 interacting kinetochore protein)
